# Spdef (DataSet_11_147)

Organism: Mus musculus
Source: KnockTF
Method: differential expression after knockdown or knockout of a transcription factor or cofactor; direction is not given

Most changed genes, in the source's order (200):
Glycam1, Krtdap, Mt4, Fgb, Krt4, Sprr3, Fgg, Lce3c, Gast, Crct1, Alb, Serpina1a, Fga, Glra3, Tnfrsf13c, Ifna11, Dmkn, Pzp2, Lce1a1, Serpina1b, Krt6b, Ifi204, Cyp2c29, Bhmt, Ptprcap,
Krt13, St6galnac1, Tnnc2, Serpina3k, Ror1, Slc10a2, Lce3a, Asprv1, Maml2, Loricrin, Myl1, Hlx, Gbx2, Lef1, Mup3, Tas1r1, Cd19, Slfn1, Itih4, Lypd1, Myh4, Krt1, Ifna1, Smap1, Cyp2a12,
Cyp1a2, Tnfrsf14, Lce1b, Cyp2c50, Tdh, Creb3l4, Calm4, Scrt1, Prl4a1, Krt33a, Epx, Cldn23, Myot, Xkr6, Cd79b, Drd2, Cyp2f2, Cdk6, Tm4sf20, Cyp3a11, Cd3d, Gpha2, Acrv1, Ifna5, Il4,
Gtf2a1l, Six6, Oas1h, Lrp1b, Alox8, Rptn, Gria1, Prl5a1, Klrb1c, Cck, Atoh1, Ccl20, Aadat, Tekt1, Nherf4, Rasal1, Nlrp5, Tat, 4933411G06Rik, Lsm14a, Lce1h, Slc35f4, Cyp2g1, Cd209f, Krt2,
Adam25, Cacna1s, Atp1b4, Klhl10, Gpr87, Calml3, Or6e1, Ferd3l, Kcnd3, Agrp, Saa1, Cdh6, Nkx3-1, Adra2b, Ms4a1, Mgat5, Mmp1a, Arg1, Serpinb2, Dsc1, Apoa2, Otx2, Smpdl3b, Sag, Cmtm2a,
Cabp1, Ido1, Fut2b, Slc34a1, Myo7b, Mb, Klhl1, Klk1, 1700094J05Rik, Trem1, Krt33b, Nmu, Bcl2l10, Sh2d1b1, BC053393, Coro6, Slc26a5, Nhej1, Cd109, Krtap5-1, Astn2, Agtr2, Rcor2, Rln1, Lat,
Lce1a2, Ly6i, Il4i1, Pkdrej, Psg-ps1, Klhl20, Krt75, Rhox9, Hc, Sult3a1, H2-Ob, Lect2, Ikzf1, Wnt9a, Ly9, Pcdhb18, Nr2e3, Actrt1, Ucp1, Foxd2, Tssk3, Sox1, Rgn, Pde6a, Trpv4,
Fgf6, Adcyap1, Ube2i, Cacng2, Ckmt2, Ltb4r2, Fcrl1, Il18rap, Cyp4f14, Apom, Cox8b, Dmgdh, Sprr2d, Zfhx4, Nr0b1, Dmp1, Lce1f, Lce1i, Ptk6, Fam169a, Sprr1b, Angpt1, Gpx6, Prss28, Krtap13-21
